GSE163862 0 V 3 CISPLATIN MOUSE
Mus musculus, Enrichr library RummaGEO DrugPerturbations 2025

Study: GSE163862
Set type: genes differentially expressed after treatment with a drug or compound
Resource: https://rummageo.com/

Up-regulated or higher (492):
Aaas, Abca1, Actn1, Adam11, Adam8, Adgrg1, Adgrg2, Adra2a, Agrn, Aif1, Akap12, Alkbh6, Amotl2, Ankrd1, Ankrd6, Anln, Anxa2, Anxa3, Anxa5, Ap2b1, Hap1, APOBEC3H, Areg, Arhgap36, Arhgef4,
Arl4c, Arpc1b, Dok1, Atf3, Atf5, Atg9b, B3gnt3, B4galnt1, Bag2, Bak1, Basp1, Bbc3, Bcam, Bex2, Bex3, Bik, Birc2, Birc5, Bpi, Btg1, Btg2, Btg3, Btn1a1, Bub1, C1ql3,
Ca13, Cacnb3, Calml3, Capn1, Capn2, Caps2, Capza1, Casp14, Cbarp, Cbr3, Ccdc120, Ccdc34, Cchcr1, Ccl5, Ccn1, Ccna2, Ccnb1, Ccne1, Ccnf, Ccng1, Cd109, Cd2ap, Cd44, Cdc20, Cdc6,
Cdca2, Cdca3, Cdh17, Cdh2, Cdh3, Cdk1, Cdkn1a, Cdkn2b, Cdsn, Celf3, Cenpm, Cenpt, Cep295nl, Cercam, Cfap157, Cfap221, Cfap44, Cfi, Cftr, Chaf1a, Chaf1b, Chek2, Chrnb1, Chtf18, Ckap2,
Clcf1, Cldn3, Cldn4, Cldn6, Cldn7, Clic1, Col17a1, Col18a1, Col26a1, Col4a1, Colgalt1, Cp, Cpne7, Cpt1c, Crct1, Crlf1, Csf1, Cstb, Ctsd, Ctxn1, Cuedc2, Cxcl16, Cxcl17, Cyp4v3, Dbndd2,
Dcdc2a, Ddias, Ddr1, Dhx40, Dlgap5, Dnajc17, Dnajc5, Dpysl3, Dusp5, Dusp8, Dync1i2, Eda2r, Edn1, Efhd2, Efna4, Egr1, Egr2, Eif3j1, Eif4ebp1, Elf3, Eml2, Enc1, Eno2, Ephx1, Eppk1,
Ercc1, Ereg, Erich6b, Erln, Espl1, Exoc4, F2rl1, Fam110b, Fam167a, Fam171a2, Fam171b, Fam3d, Fanca, Fat1, Fbxo2, Fbxw9, Fcrlb, Fgb, Fgg, Fignl1, Flnc, Flot1, Flot2, Fndc4, Fos,
Fosl1, Fosl2, Foxj1, Foxl2, Fyb2, G6pdx, Gadd45a, Gadd45b, Gdf11, Gdf15, Ggn, Gins2, Gjb4, Gpc3, Gpnmb, Gpr50, Gprc5a, Gria3, Gtse1, Gxylt2, H1f10, Haus5, Haus8, Hddc2, Hebp2,
Hells, Hexa, Hgsnat, Higd1c, Hjurp, Hmga1, Homer3, Hoxc9, Hpgds, Hspb1, Ica1, Icam1, Ier2, Ier5, Ifngr1, Ifngr2, Igsf8, Ikbke, Il24, Inka2, Irf4, Itga3, Itgb4, Itih4, Jpt1,
Jun, Junb, Kdelr3, Kif2c, KIF4A, Klc3, Klf5, Klf6, Klhdc4, Klhdc8a, Klrg2, Kpna2, Krt12, Krt17, Krt18, Krt19, Krt20, Krt5, Krt7, Krt8, Krtcap3, Lama5, Lamb3, Lcn2, Lgals1,
Lgals3, Lgi2, Lif, Lig1, Litaf, Lmna, Lpo, Sap25, Lrr1, Ltbp3, Lypd6b, Maff, Map3k1, Map4k4, Lpcat4, Mcm2, Mcm5, Mcm6, Mcub, Mdm2, Meltf, Mex3a, Mgmt, Mki67, Mlkl,
Mlph, Mmp10, Mmp27, Mmp7, Mri1, Mrpl48, Mthfd1l, Mthfd2, Muc1, Mvp, Mxra7, Mybpc2, Myh9, Myo9b, Myrf, Ncam1, Ncapg, Ncaph, Nectin4, Nek6, Neurl1a, Nfe2l2, Nfkb2, Nfkbia, Nfkbid,
Nfkbie, Nfkbiz, Ngf, Nicol1, Nkx3-1, Nlrc5, Myc, Npdc1, Nqo1, Nrg1, Ntm, Ntsr1, Nucb2, Nucleolin, Nusap1, Odad1, Pafah1b3, Pak6, Pck2, Pclaf, Pdgfa, Pdlim7, Pea15a, Pgcka1, Pgd,
Phgdh, Phlda3, Phldb1, Pierce1, Piezo1, Pkmyt1, Pla2g7, Plac8, Plaur, Plcd3, Pld2, Plec, Plin2, Plk2, Plp2, Plscr3, Pmaip1, Pmm1, Pold1, Pole, Pop4, Ppp1r13l, Prc1, Prkx, Prr15,
Prr7, Prrg4, Prune1, Psd, Psmb10, Psmb8, Psme1, Psrc1, Ptgfrn, Ptp4a1, Ptp4a2, Ptprn, Ptrh1, Rack1, Rad51ap1, Rap2b, Rbm3, Rbpms, Rcc2, Rela, Relb, Rhbdf2, Rhbdl2, Rhob, Rhod,
Rhou, Rimklb, Ripk3, Rnf39, Rnf41, Rpl13, Rpl23, Rpl23a, Rpl24, Rpl3, Rpl7, Rplp0, Rps13, Rps15a, Rps24, Rps3, Rps3a1, Rps4x, Rps6, Rps7, Rras, Rtn4, S100a10, S100a11, S100a14,
S100a3, S100a6, Sack1c, Samd14, Samd5, Sbno2, Scin, Scn1b, Scx, Sema3c, Serinc2, Serinc3, Serp2, Serpina7, Sesn2, Sh3bgrl3, Shisa4, Slc18a1, Slc22a15, Slc34a2, Slc50a1, Smox, Smpdl3b, Sox4, Sox9,
Spaca7, Spata24, Spc24, Spns2, Spns3, Spred3, Srxn1, Ssbp4, Stat3, Stc2, Stil, Stx11, Susd1, Syt8, Sytl2, Tacc3, Tacstd2, Tagln2, Tap2, Tapbp, Tapbpl, Tax1bp3, Tceanc2, Tcf19, Tcirg1,
Polk, Tert, Tes, Tgfbr3l, Tgif1, Tgm7, Timp1, Tlr2, Tlx3, Tmbim1, Tmem145, Tmem171, Tmem233, Tmem43, Tmsb10, Tnfaip3, Tnfrsf10b, Tnfrsf12a, Tnfrsf9, Top2a, Tpx2, Trp53inp1, Ttll7, Tuba1a, Tuba1b,
Tubb4a, Ube2t, Uhrf1, Unc93b1, Vars1, Vcam1, Vtcn1, Vwa7, Wnt10a, Wtip, Zbtb42, Zbtb9, Zc3hav1, Zfp385a, Zmat3, Zswim4, Zxdc

Down-regulated or lower (1318):
2900026A02Rik, 4833439L19Rik, A1cf, A4gnt, Aacs, Aadac, Aasdh, Aass, Abat, Abca2, Abca4, Abcb8, Abcc9, Abhd14a, Abhd14b, Abhd17b, Abhd18, Abhd3, Acad10, Acad11, Acad8, Acad9, Acadl, Acadm, Acadsb,
Acadvl, Ace, Acmsd, Aco1, Aco2, Acot11, Acot13, Acot8, Acp6, Acsf3, Acsm1, Acsm5, Acvr2b, Acy1, Acyp2, Adad2, Adamts8, Adamts9, Adck1, Adcy9, Add3, Adgra3, Adgrd1, Adgrg4, Adi1,
Adipor2, Adk, Adtrp, Afap1l1, Afg1l, Afg3l2, Afm, Afmid, Aftph, Agk, Agmat, Ago2, Agtpbp1, Agtrap, Agxt2, Ahcy, Ahcyl1, Ahcyl2, Aifm1, Ak3, Ak4, Akap10, Akap11, Akr1d1, Akr1e1,
Alad, Aldh1l1, Aldh4a1, Aldh5a1, Aldh6a1, Aldh7a1, Aldh9a1, Aldob, Alk, Alkal2, Alkbh5, Alkbh8, Amfr, Amigo1, Ammecr1l, Amt, Ang, Ankib1, Ankrd13c, Ankrd40, Ankrd46, Anks1, Ankzf1, Anpep, Aoah,
Ap1b1, Ap1g1, Ap5m1, Apbb2, Apeh, Apom, Apoo, Apool, Aqp1, Aqp11, Arfgef2, Por, Arhgap18, Arhgap24, Arhgap32, Arhgap6, Arhgef7, Arl8b, Arvcf, Asah2, Aspa, Aspdh, Aspn, Ass1, Atg10,
Atg5, Atl2, Atp11c, Atp1b3, Atp23, Atp2c1, Atp5f1a, Atp5f1b, Atp5f1c, Atp5mc3, Atp5pb, Atp6v0a2, Atp6v0a4, Atp6v0e2, Atp6v1a, Atp6v1b2, Atp6v1h, Atpaf2, Auh, Azin1, Azin2, B3galt5, B3gat2, Baiap2l1, Bbs9,
Bcar3, Bcat1, Bckdhb, Bcl11b, Bcl2l2, Bco2, Bdh1, Bhmt2, Bltp1, Bltp2, Bltp3a, Bmal2, Bmp7, Bnc2, Bnip3, Bnip3l, Bod1, Bola3, Bphl, Bpnt1, Bsg, C1rl, C2cd2l, C8a, C8g,
Ca12, Ca14, Ca4, Ca5b, Cables1, Cacnb4, Cadm2, Calb1, Camsap2, Cant1, Capn10, Casd1, Casp6, Casp9, Cbx4, Ccdc117, Ccdc47, Ccdc68, Ccdc93, Ccnc, Ccnd3, Ccnh, Ccni, Ccser2, Cd164,
Cdadc1, Cdk5rap1, Cdkl1, Cdkl2, Cebpa, Cela1, Celsr2, Cep68, Cgnl1, Chac2, Chchd10, Chchd2, Chchd3, Chd1, Chmp5, Chordc1, Chpt1, Chrdl1, Chrna4, Chst3, Ciao2a, Cideb, Cipc, Cisd1, Cisd2,
Cish, Ckb, Clcn6, Cldnd1, Clec3b, Clic5, Clmn, Clpb, Clpx, Cltrn, Clybl, Cmbl, Cmip, Cmpk1, Cmtm4, Cnnm2, Cnnm4, Coa5, Col23a1, Col4a3, Col4a4, Col6a5, Cops2, Coq10a, Coq10b,
Coq2, Coq4, Coq5, Coq8a, Coq9, Coro7, Cox15, Cox18, Cox5a, Cox6a2, Cox7a1, Cox7b, Cpeb3, Cptp, Cpxm2, Crat, Creb3l1, Creb3l2, Crebl2, Crip3, Crocc, Cryl1, Cs, Csf1r, Scp2,
Cth, Ctsh, Ctso, Ctxnd1, Cubn, Cux1, Cxcl12, Cyb5b, Cyc1, Cyp51, D2hgdh, Dab2, Dars2, Dbt, Dcaf11, Dcxr, Ddah1, Ddc, Ddi2, Ddo, Dele1, Dennd3, Dennd5a, Dennd5b, Dennd6a,
Depdc7, Dera, Dgat2, Dgcr2, Dgkd, Dhcr7, Dhfr, Dhrs11, Dhrs3, Dhtkd1, Dio1, Dis3l, Dlat, Dlec1, Dap3, Dlst, Dmac2, Dmgdh, Dmtn, Dmxl1, Dnaaf9, Dnai4, Dnaja3, Dnajb14, Dnajc13,
Dnajc16, Dnajc19, Dnajc28, Dnajc3, Dnajc6, Dnase1, Dock8, Dpep1, Dpf3, Dpyd, Dram2, Drc8, Dst, Dusp11, Dusp15, Dusp19, Dusp28, Dvl1, Dym, Dynll2, Dynlt3, Dyrk2, Eaf2, Ebag9, Ebp,
Ece1, Echdc1, Echdc3, Echs1, Egf, Egfl6, Egln1, Ehhadh, Eif2ak1, Eif4b, Eif4ebp2, Eif4g2, Ell3, Elovl5, Emc2, En1, Enox2, Enpp1, Enpp5, Epb41, Epg5, Epm2a, Eps8, Epyc, Erlin2,
Ero1b, Erp44, Esm1, Espn, Esrrg, Etfa, Etfdh, Etfrf1, Etv5, Eva1a, Evc, Evpl, Exd1, Exoc6, F13b, F8, Fads1, Fads2, Fads3, Fah, Fahd1, Fam149b, Fam168a, Fam184a, Fam20b,
Fam20c, Fam217a, Fam228a, Fam234a, Fam8a1, Fancd2os, Farp2, Fastkd1, Fastkd3, Fat2, Fbln7, Fbp1, Fbxl17, Fbxo9, Fdx1, Fer1l5, Fev, Fgfr3, Fgfr4, Fgfrl1, Fggy, fh, Fhit, Fitm1, Fitm2,
Fkbp11, Flcn, Fmo1, Fmo2, Fmo4, Fn3k, Fndc5, Fnip2, Foxred1, Fpgs, Frem2, Frmpd3, Frs3, Fut8, Fut9, Fuz, Fzd1, Fzd5, G6pc1, Gabarapl1, Gabpa, Galm, Galnt11, Gamt, Ganc,
Gas1, Gatb, Gatd3a, Gatm, Gcat, Gcdh, Gcsh, Gde1, Gdf7, Gdpd3, Gfm1, Gfm2, Ggact, Ggcx, Ghitm, Ghrl, Gid4, Gjb1, Gjb2, Gjb6, Glb1l, Glo1, Glod5, Glrx2, Glud1,
Glyr1, Gm2a, Gmfb, Gnmt, Gnpda1, Gns, Golph3, Gosr1, Gpam, Gpbp1l1, Gpc1, Gpd2, Gphn, Gpm6a, Gpr137b, Gpr146, Gpr155, Gpx3, Grb7, Grin3a, Grpel2, Grsf1, Gstk1, Gstz1, Gtpbp10,
Gucd1, Gucy2f, Gys2, Gzma, H3c13, H6pd, Haao, Hadh, Hadhb, Hagh, Hao2, Hapln3, Hars2, Hcn4, Hddc3, Hdhd3, Hectd3, Hecw2, Hemk1, Hgd, Hibadh, Hibch, Hint2, Hipk3, Hmgcr,
Hnf1a, Hnrnpa2b1, Homer1, Hook1, Hoxa10, Hpd, Hps3, Hps5, Hs6st2, Hspd1, Hus1, Hycc2, Dap, Iars2, Ibtk, Idh2, Idh3a, Idh3b, Idh3g, Ido2, Ids, Igfbp3, Igfbp5, Igfbp6, Igfbp7,
Il11ra1, Il15, Il17f, Ilrun, Immt, Ing3, Inpp5b, Inpp5f, Inpp5j, Insig1, Ints10, Invs, Iqsec1, Iqsec2, Irak2, Isca1, Isoc1, Itfg1, Itgbl1, Itih5, Itpr1, Itprid2, Ivd, Iyd, Jam3,
Jarid2, Kalrn, Kank1, Kank4, Kat14, Kbtbd11, Kbtbd7, Kcnh4, Kcnj16, Kcnj3, Kcnj5, Kcnt1, Kdm1b, Khdrbs3, Khk, KIAA1614, Kif16b, Kif21a, Kifbp, Sco1, Kl, Klf12, Klf15, Klhl21, Klhl36,
Klhl7, Kmo, Kmt5c, Ksr2, Kyat3, L2hgdh, L3hypdh, Lactb2, Lama3, Lamtor5, Dld, Lenep, Lhx1, Lifr, Lin52, Lipa, Lman1, Lman2, Lman2l, Lmbrd2, Lmln, Lmtk2, LOC728743, Lonp2, Lpar3,
Lpgat1, Lpl, Lrba, Lrp2, Lrp3, Lrp4, Lrp6, Lrpap1, Lrpprc, Lrrc19, Lrrc40, Lrrc8b, Lrriq3, Lrrk2, Lurap1l, Lypd6, Lypla1, Lyzl6, Lzts3, Macrod1, Mafg, Magix, Magt1, Man2a1, Map10,
Map3k15, Map3k7cl, Map4k2, Gck, Map7, Mapda, Mapk14, Mapk9, Marchf10, Marchf6, Marchf8, Mat2a, Mavs, Mbtps1, Mccc2, Mcee, Mcur1, Mdh1, Mdh2, Me3, Mep1b, Mertk, Metrnl, Mettl15, Mettl4, Mettl8,
Mfhas1, Mfn1, Mfn2, Mfsd1, Mfsd2a, Mgam, Mgat3, Mgll, Mgme1, Mib1, Mief1, Mif, Miga2, Mims1, Mindy2, Miox, Mip, Mipep, Mkks, Mmaa, Mmab, Mmachc, Mmgt1, Mmut, Mob3b,
Mocos, Mgat2, Mogat2, Morc4, Mpc1, Mppe1, Mpst, Mpv17l, Mrpl1, Mrpl44, Mrps31, Msl2, Msra, Mt3, Mterf3, Mtfp1, Mthfd1, Mtif2, Mtmr12, Mtmr4, Mtmr6, Mto1, Mtrf1, Mtrf1l, Mtss1, Mtus1,
Mvk, Myo5a, Myo6, Myoc, Nadk2, Nadsyn1, Nanp, Napepld, Napsa, Narf, Nav2, Nbr1, Nceh1, Ncoa2, Ncoa7, Ndfip1, Ndfip2, Ndrg2, Ndrg3, Ndst1, Ndufa10, Ndufa9, Ndufab1, Ndufaf4, Ndufaf7,
Ndufb10, Ndufb5, Ndufc1, Ndufs1, Ndufs2, Ndufs3, Ndufv2, Necap1, Neurl4, Nfia, Nfs1, Ngef, Ngly1, Ngrn, Nhlrc1, Nhsl2, Nipsnap1, Nit2, Nlrp6, Nmnat3, Nmrk1, Nnt, Nod2, Nos1, Notum,
Nphp3, Npr2, Npy, Nqo2, Nr0b2, Nr3c1, Nrg4, Nsdhl, Nsun4, Nudt16l1, Nus1, Nxt2, Ocel1, Odad3, Odr4, Ogdh, Ogfod1, Olfm3, Olfml1, Olfml2b, Oma1, Opa1, Osbp, Osbpl1a, Osbpl6,
Osbpl8, Osgin1, Ovol1, Oxct1, Oxnad1, Oxsm, P2ry1, P4ha1, Pacc1, Padi3, Pafah1b1, Pafah2, Pah, Pank3, Papss1, Papss2, Paqr9, Pcbd1, Pcca, Pccb, Pcdh20, Pcdhb2, Pced1a, Pcgf5, Pcmtd1,
Pcmtd2, Pde4c, Pde8a, Pde9a, Pdha1, Pdhb, Pdhx, Pdia5, Pdk2, Pdp2, Pdpr, Pdss2, Pdzd2, Pdzk1, Peli2, Penk, Perm1, Pex13, Pex19, Pex3, Pex6, Pex7, Pfkm, Pgam1, Pgap6,
Pgghg, Pgk1, Pgm3, Phf8, Phkb, Phlda2, Phlpp2, Phyhd1, Phyhipl, Pi16, Pigb, Pigg, Pigo, Pigv, Pik3c2g, Pik3cb, Pim3, Pitpnc1, Pitrm1, Pkia, Pkp4, Pla2g12a, Plcb1, Plekha6, Plekha7,
Plekhb1, Plxna4, Pm20d1, Pmpcb, Pnma8a, Pnpla1, Pnpla6, Pnpo, Pnpt1, Podn, Poli, Polr2m, Pomt1, Ppa2, Ppfibp2, Ppic, Ppif, Ppm1h, Ppm1k, Ppm1l, Ppp1cb, Ppp1r15b, Ppp1r16b, Ppp1r1b, Ppp2r5a,
Pptc7, Prag1, Prdx3, Prdx4, Prepl, Prkacb, Prkar2b, Prkca, Prkcz, Pkd2, Prkn, Prodh, Prodh2, Prok1, Proz, Prps2, Prpsap2, Prss36, Prss8, Prxl2c, Pstpip2, Ptcd3, Ptch1, Pter, Ptgr2,
Ptk2b, Ptpdc1, Ptpn4, Pvalb, Pyroxd2, Qdpr, Qki, R3hdm2, R3hdml, Rab11fip3, Rab11fip4, Rab14, Rab18, Rab1a, Rab21, Rab23, Rab28, Rab2a, Rab5b, Rad51ap2, Ranbp3l, Rap1a, Rap1gds1, Rbl2, Rbm47,
Rbpms2, Rbsn, Rcor1, Rdh14, REN, Reps2, Rere, Retsat, Rfk, Rflna, Rfng, Rgs12, Rgs3, Rhot1, Rida, Rmdn1, Rmdn3, Rmnd5a, Rnase4, Rnf13, Rnf130, Rnf141, Rnf152, Rnf167, Rnf227,
Rnf24, Rnf44, Rnpepl1, Rogdi, Rpe, Rprd1a, Rreb1, Rspry1, Rtl3, Rtn3, Rtn4ip1, Sacm1l, Sap18, Satb2, Scgb1c1, Scly, Scoc, Sdha, Sdhb, Sdhc, Sdhd, Sec14l3, Sec31a, Sel1l, Selenot,
Sema4g, Sepsecs, Serp1, Setd3, Sez6l, Sfrp1, Sfxn1, Sfxn5, Sh3bp5, Shc3, Shmt1, Shmt2, Shpk, Siae, Siah2, Sirt3, Sirt4, Skida1, Skp1, Slain2, Slc10a5, Slc12a5, Slc12a6, Slc13a2, Slc13a3,
Slc16a14, Slc16a2, Slc16a4, Slc16a9, Slc18a1, Slc18b1, Slc19a3, Slc1a1, Slc22a17, Slc22a4, Slc22a5, Slc22a7, Slc22a8, Slc23a2, Slc25a10, Slc25a11, Slc25a12, Slc25a13, Slc25a15, Slc25a16, Slc25a19, Slc25a21, Slc25a29, Slc25a3, Slc25a32,
Slc25a40, Slc25a42, Slc25a46, Slc25a5, Slc25a51, Slc26a1, Slc26a6, Slc27a2, Slc28a1, Slc2a12, Slc2a2, Slc2a5, Slc30a9, Slc31a1, Slc33a1, Slc34a1, Slc34a3, Slc35b4, Slc35d1, Slc35e1, Slc35f3, Slc37a3, Slc39a8, Slc3a1, Slc45a3,
Slc4a4, Slc51b, Slc5a2, SLC5A4, Slc66a2, Slc67a1, Slc67a2, Slc6a19, Slc6a20b, Slc71a2, Slc72a1, Slc7a9, Slc9a3, Slc9a6, Slc9a8, Slmap, Smg6, Smg7, Smim10l1, Smim15, Smim24, Smpd1, Sms, Smurf2, Snap23,
Snap29, Snrpn, Snx1, Snx18, Snx25, Snx29, Snx8, Snx9, Soat1, Sod2, Sord, Sos1, Sos2, Sost, Sox18, Spag4, Spag8, Spata2l, Spata6l, Spata9, Spice1, Spock1, Spop, Spry4, Sptbn1,
Sptssa, Sqle, Srcin1, Srd5a2, Srr, Srsf2, Ss18l2, St6galnac5, St7, St8sia1, Stard4, Stard7, Stat5b, Steep1, Stk35, Stradb, Stxbp4, Sucla2, Suclg1, Suclg2, Sufu, Sun3, Suox, Susd2, Sv2c,
Syap1, Sycp1, Sycp3, Sypl2, Syt7, Taco1, Tars3, Tasp1, Tbc1d10a, Tbc1d13, Tbc1d16, Tbccd1, Tbcel, Tbxa2r, Tbxas1, Tcaim, Tcea3, Tcn2, Tef, Tent4b, Tet2, Tex2, Tfam, Tfb2m, Tfcp2,
Tfpi2, Tfrc, Tgds, Tgfbrap1, Thap1, Thbs4, Thnsl2, Thoc5, Thrb, Timm21, Timp3, Tinag, Tiparp, Tiprl, Tln1, Tln2, Tm2d2, Tm7sf2, Tm9sf3, Tmco1, Tmed7, Tmed8, Tmem106a, Tmem109, Tmem135,
Tmem139, Tmem143, Tmem175, Tmem18, Tmem185b, Tmem25, Tmem250, Tmem33, Tmem38b, Tmem39a, Tmem59, Tmem64, Tmem69, Tmem70, Tmem94, Tmem9b, Tmie, Tmtc4, Tmx2, Tnfaip8, Tnmd, Togaram1, Tollip, Tom1l2, Tor1aip1,
Tpcn1, Tpk1, Tprkb, Trak1, Trak2, Trappc8, Trim23, Trp53inp2, Trpc1, Trub2, Tsen54, Tspan3, Tst, Ttc32, Ttc7b, Ttll4, Tusc3, Tvp23b, Twnk, Txnrd2, Tyw3, Ube2q2, Ube2u, Ube3b, Ube4a,
Ubxn2b, Uck1, Ugp2, Ugt3a1, Uhmk1, Ulk2, Umod, Unc119b, Unkl, Upb1, Upp2, Uqcc1, Uqcrb, Uqcrc1, Uqcrc2, Uqcrfs1, Uros, Usf3, Usp21, Usp24, Usp33, Usp38, Usp46, Vav2, Vdac1,
Vegfa, Vegfb, Vma21, Vwa2, Vwce, Wars2, Wasf3, Washc5, Wdfy1, Wdr91, Wdr93, Wipi1, Wwc2, Xpnpep1, Xpnpep3, Xpot, Xpr1, Xylb, Xylt1, Xylt2, Ybx2, Zbtb40, Zbtb43, Zbtb44, Zc2hc1c,
Zcchc14, Zdhhc6, Zdhhc9, Zfp106, Zfp24, Zfp503, Zfp654, Zfp661, Zfp768, Zfyve21, Zhx1, Zkscan7, Zmynd10, ZNF791, Zswim5, Zyg11b
